Organism: Homo sapiens
Source: Harmonizome dataset NIBR DRUG-seq U2OS MoA Box Gene Expression Profiles
Set type: drug perturbation
Association: gene-drug perturbation associations by differential expression of gene following drug perturbation
Measurement: gene expression by RNA-seq

Increased expression (8):
RHOG HRNR TRAPPC1 TIMP1 IFI27L2 SDC3 CDC37 PAFAH1B3

Decreased expression (38):
- PABPC1L (poly(A) binding protein cytoplasmic 1 like)
- CALM2 (calmodulin 2)
- PFDN4 (prefoldin subunit 4)
- ATP6V1D (ATPase H+ transporting V1 subunit D)
- DHRS7 (dehydrogenase/reductase 7)
- AEN (apoptosis enhancing nuclease)
- EIF1 (eukaryotic translation initiation factor 1)
- LRRC37B (leucine rich repeat containing 37B)
- IPO11 (importin 11)
- COX6C (cytochrome c oxidase subunit 6C)
- RPS12 (ribosomal protein S12)
- PAAF1 (proteasomal ATPase associated factor 1)
- AFDN (afadin, adherens junction formation factor)
- MORF4L1 (mortality factor 4 like 1)
- SRFBP1 (serum response factor binding protein 1)
- PTGES3 (prostaglandin E synthase 3)
- RNF114 (ring finger protein 114)
- TYMS (thymidylate synthetase)
- MAP1LC3B (microtubule associated protein 1 light chain 3 beta)
- CSRP2 (cysteine and glycine rich protein 2)
- PRDX3 (peroxiredoxin 3)
- SMARCC1 (SWI/SNF related BAF chromatin remodeling complex subunit C1)
- DNAJA1 (DnaJ heat shock protein family (Hsp40) member A1)
- TLCD5 (TLC domain containing 5)
- PCLAF (PCNA clamp associated factor)
- TMSB10 (thymosin beta 10)
- ZCCHC17 (zinc finger CCHC-type containing 17)
- STAU2 (staufen double-stranded RNA binding protein 2)
- RNF11 (ring finger protein 11)
- RPL32 (ribosomal protein L32)
- MKKS (MKKS centrosomal shuttling protein)
- USP47 (ubiquitin specific peptidase 47)
- ANAPC1 (anaphase promoting complex subunit 1)
- QSER1 (glutamine and serine rich 1)
- ETFA (electron transfer flavoprotein subunit alpha)
- SAP30 (Sin3A associated protein 30)
- EIF2S2 (eukaryotic translation initiation factor 2 subunit beta)
- CDKN3 (cyclin dependent kinase inhibitor 3)

Gene set: AF-01-FE42_0.01uM
Dose=0.01uM, 5-ethoxy-N,N-dipropyl-3,4-dihydro-2H-thiochromen-3-amine, 5-HT1A Receptor Agonists targeting HTR1A (Novartis, 10336715)
Link: https://pubchem.ncbi.nlm.nih.gov/compound/10336715
